# A549 DECITABINE 10NM 72H

Organism: Homo sapiens
Source: Enrichr library Sciplex Drug Perturbation Signatures 2025
Set type: genes differentially expressed after treatment with a drug or compound
Resource: https://jaspar.elixir.no/

Up-regulated or higher (500):
AVPI1, MYO1E, SAMD5, RAI14, SOX4, UTY, FBXW8, SANBR, NFE2L2, HNRNPC, NCOR1, ZFP36L2, VIL1, EIF4G3, SAMD4B, ZSCAN5A, USP54, USP36, NINL, KMT2C, FSTL4, SMOC1, SIPA1L3, ADPGK, CDC42BPA,
NUFIP2, MFHAS1, PRKCA, RHPN2, TNRC6B, SRPK2, SVIL, MARCKS, SLC2A3, KMT5B, PPP2R5A, ESYT2, HLCS, ZNF207, PPP2R2D, PPM1D, SFMBT2, EXT1, SERPINB1, ARMH3, SCAF11, DSTYK, MICU2, PDE8A, SLC16A4,
TMC5, NUMB, TMOD3, ITGB4, KLHL5, B4GALT1, NOSTRIN, SERINC2, RBMS1, AHCYL2, NR4A1, NRP1, GEN1, TSG101, SUSD1, ANKMY1, AFF1, DSTN, WDR35, DIP2C, KLF3, SPTAN1, SOS1, DNPEP, TTC28,
PBRM1, PACS1, MLPH, SS18, SLC12A2, EPS8, SEC23A, SKIL, GOLGA1, CAPZB, FBXL17, MUC5AC, ITCH, PPP3CA, RPS6, SDHC, TESC, LONP2, RNF115, BMERB1, EXOC6B, XPO5, NCOA7, ANAPC5, ETF1,
STAU2, TPM4, HSPA5, SLC30A7, TXNDC15, CD99L2, SLA2, DCAF6, ATG4B, NEDD9, CSGALNACT1, ITGB5, PLCB1, APPL2, G3BP1, AKAP12, SGPP1, PDCD6IP, EIF4B, AMBRA1, GALNT1, SACS, NFATC3, CACNA1D, GMDS,
ZBTB35, LARGE1, STT3B, DNAJC22, GOLGA2, SULT2B1, STRBP, NCOR2, PCGF6, PUM1, ZNF518A, PIGB, SNX13, MTHFD1L, CYB5B, FOSL1, MAP2K5, CHST11, GPT2, SRRM2, BAIAP2L1, ACTG1, GART, GCNT2, MTHFR,
NR4A2, SLC5A11, SHANK2, TRA2A, ANKIB1, SND1, DUSP5, HDAC8, WDR72, TAOK3, SLC25A37, AP3B1, TFCP2, SIPA1L1, APOO, MED12, SH3PXD2B, SLC7A5, RPS9, RBBP8, DPY19L1, SEC31A, PTBP2, ITGA3, ATL3,
PLAUR, RPL13A, DGKD, RGS17, FOCAD, RC3H2, PCSK6, LYPLA1, ATF7IP2, CCDC68, CAMKMT, TMEM263, NGLY1, MYADM, PARM1, INTS10, FN1, ST6GAL2, VEZT, SHLD2, MUC5B, PTPN4, PDXDC1, MMP24OS, ZNF609,
DNAAF9, ERRFI1, APBB2, CHORDC1, POLG2, GORASP2, ACBD3, PDK4, NLK, TM4SF4, PDE10A, ARFGEF2, KANK1, GRK5, RPS27A, CAMSAP2, FAM177A1, PTGES2, MAP7, ERCC1, GALK2, CREB3L2, RBMS2, SPPL3, CD55,
TMEM41B, RPL36A, ATG12, HP1BP3, SEPTIN6, PIKFYVE, CRIM1, APLP2, RPSA, ARHGEF12, RBM26, MRTFB, HBP1, LRP10, ABCC3, SYNGAP1, FAM107B, PITPNC1, MSI2, DUSP4, TRIM44, MYO19, YY1, NR4A3, LRP6,
STK24, GOLGA4, ATXN10, FBXL2, LRMDA, FA2H, ARID4B, CPEB3, SLC23A1, PHKA1, SRSF11, LINGO2, CMTM8, INTS2, DSPP, HGSNAT, MIDEAS, WSB1, EML4, RNF149, TMEM165, RPS7, ING5, PSEN1, RNF19A,
SNAP25, EVA1C, TPCN1, SLC22A3, KIF13B, IFT88, TOB1, LPGAT1, TPM1, RAP1GAP2, CTPS2, NLN, SLC10A7, MON2, ATXN2, SMAD5, PLEKHA1, TGFBR3, ANKRD17, ARHGDIA, NEBL, UTRN, RCOR1, FARP2, NDUFAB1,
MAML3, URB1, JUP, AHI1, RPL11, P3H2, FNDC3B, GFPT1, SLC39A11, TNFRSF10B, ARHGAP32, DCTN4, RIPK2, VASP, BMPR1B, TMTC2, NPAS2, CFDP1, GRID1, GRAMD1B, GRAMD1A, CUX1, SMOX, ARHGEF28, PLD3,
HECTD4, NFX1, EHBP1, BAG1, CYTH1, SERINC5, LMNB2, PCNX1, VPS35L, NR2F2, MORF4L1, EBF1, XPO7, CYP20A1, CYP2S1, SPATS2, ABCC4, YWHAZ, ADGRA3, LRBA, AFDN, PCED1B, THSD4, COPA, TBC1D15,
TARBP1, UNC5D, LARP1B, CCNT2, TMEM156, NDEL1, IGF1R, RNF38, TUBD1, CEACAM6, BNIP3L, TBC1D8, UBE3C, GPRC5A, PLA2G4A, HIP1, GULP1, MIGA1, SPAG9, HEATR5B, CEP89, PAPPA, IGFBP3, VPS54, CNKSR2,
SEC13, UBE2G1, CD46, OSBPL9, KCNK1, ANTXR1, BMPR2, ATL2, IRS2, TYW1, SMYD3, SP3, CNTNAP3B, KIFC3, PAQR5, RANBP9, CCDC142, MARCHF7, DENND5B, TM4SF1, CAMK1D, NECTIN2, ERN1, CHD9, WRN,
SDC3, SLC38A2, RAB1A, ATP9B, TACC2, ITSN1, FBXO16, CACNA2D1, RPS5, TRPC1, ANXA2, CALU, JMJD1C, NEB, TRPC4AP, SMAD2, SYT17, RPL18, RARRES1, ARSD, ENOSF1, CAMK2D, SEPTIN10, DOCK9, NIPA1,
CP, PM20D1, PTPRM, TNS4, PSD3, RIN2, ARIH1, HM13, BTBD10, PI4KA, EPB41, LDLRAD3, TNFRSF10A, NSMCE2, MTCL1, OPA3, FAR1, GTF3C2, GPCPD1, TENM3, KCMF1, MEF2D, BLCAP, ZBTB1, LIMK1,
ZYG11B, PLPP3, VCAN, ST3GAL5, TGFBR1, NF1, TAFA5, SLC35F5, TANK, NRG1, DCUN1D2, ELL2, STX5, HDLBP, GDNF, RPS3, MTOR, RAP1B, PHLPP1, MTUS1, ATM, ANKH, DENND5A, STXBP5, NR1D2,
PAFAH1B2, EZR, UGGT1, UBXN4, RPS21, ATXN7L1, SPG11, C1GALT1, XRN2, SLC30A9, PCBD2, RPLP0, ATRX, VOPP1, ETNK1, PCBP2, ENSA, ABHD3, KATNIP, MEF2A, RIOK3, SEC24D, USP34, ANK3, DYNC2I1

Down-regulated or lower (500):
SEMA3A, CAPN2, EFNA5, DHX32, BBX, MYDGF, RBM33, FBXO17, UBE2E1, ABL2, IGSF11, DPYD, COL5A2, PFN1, NTMT1, KPNA6, CCAR1, UGDH, SETBP1, SLC25A5, TMBIM6, AKR1C2, LARS1, SLC6A6, PRRC2C,
EEIG1, MED13L, THSD7A, RNF213, NHP2, ABCC2, AUTS2, ACLY, RPS6KA3, SMC3, TBC1D5, PTPRJ, PAICS, ALDH3B1, ABTB3, RANBP17, ERI3, FRMD3, KRT18, FLNA, NUP214, TMTC3, ANXA4, SUZ12, CBFA2T2,
ABL1, FMNL2, PLEC, SF3B1, GNPDA1, DNMBP, ARHGAP26, RNF217, SSH2, BIRC6, FAF1, CCND3, CCND1, ATXN1, CAPZA2, ABHD2, CHURC1-FNTB, NRCAM, SEMA3C, GPR135, RARB, IQGAP2, CEP152, TNS3, SMC4,
HIBADH, POLA2, HOOK3, CDC27, PPA1, TUBB4B, MLLT3, PLPP2, RPL21, EIF5B, PKP4, ZSWIM6, PHGDH, EIF2AK1, CA12, ADIPOR2, WWTR1, KHDC4, MGST1, ELF3, CAPNS1, CALD1, ENAH, UBE2K, GCLC,
ACTN4, ALDH1A1, MKI67, PRPF8, SENP1, ST3GAL2, PTGS2, ZNF148, OSBPL3, ADAMTS10, CST3, KHDRBS1, ISG20L2, GPX2, PIK3C2A, CENPE, CHD6, XRCC5, HSPH1, GGCX, BRCA1, BICDL1, LRRFIP1, KRT7, PDIA6,
MACF1, NEO1, USP37, BFAR, TMCC1, FAM222B, HIF1A, PTP4A2, GAPDH, MELTF, CLDN2, AKR1C3, MCM4, EPDR1, SUPT16H, BPTF, NRIP1, PRELID2, SYBU, DHRS3, KPNB1, CNKSR3, SKA2, LRP1B, SNRPA1,
RALA, RHEB, CCDC88A, RNF43, CLIP1, MTRFR, CCT2, CLU, MECP2, DYNC1H1, FGD6, MBNL1, AKR1C1, UBE2R2, R3HDM2, IL10RB, CUEDC1, UBC, S100A10, MYO1B, USP9X, ADCY8, RREB1, SHTN1, ATG7,
ABCC1, ALDH3A1, SPECC1, BRIP1, INPP4B, KTN1, BLM, CTSD, FNBP1L, KMT2A, PTGES3, PRDX1, CD320, MDH2, GPC6, CEP295, DIAPH2, TAOK1, PLOD2, CRTAP, SFTPA2, TM7SF3, TRNP1, TNFRSF1A, PTPN2,
CKAP5, NCAPD2, MAP4, BLTP2, HERC1, DST, NUCKS1, PDE4B, NTRK3, WASF2, ZFAND6, RAD9A, HNF1A, NR3C1, RDX, PRKD2, NFE2L1, VCP, PIP5K1A, EIF3I, TKT, TOP2A, FANCI, RAPH1, PRRC2B,
ANXA1, ARL4C, TSPAN15, ROCK2, ETV6, RAPGEF1, PHIP, RPTOR, AK1, UBE2Z, MARK3, SEC11A, U2SURP, PARN, FNBP4, DNAJC7, MBTPS2, PSPH, CD44, KPNA3, SEPTIN9, CPNE4, EPB41L1, MYO10, POLR2A,
ZNRF3, NQO1, ATP13A3, EPHX1, CLCN3, POLA1, CELF1, ZMYND8, MYO18A, RNFT2, AQR, SLC9A2, WDHD1, KLF5, CENPF, VAC14, AFF4, RPH3AL, ZNF516, GPR39, GCLM, XPO1, SINHCAF, MEGF9, PMEPA1,
DOCK10, ASXL1, LARP4, COX5A, HNRNPA2B1, HSP90AA1, RAB10, RICTOR, DCBLD2, DENND4A, PRKDC, ARPC2, ROBO1, ARHGAP11B, GPC1, HSPA8, ZNF254, RNF13, YWHAE, PPP2R5E, HSPA4, PA2G4, NUDC, SF3B3, ZNF169,
TRIM56, FTL, RABGAP1L, TBC1D22A, TBL1XR1, ZBTB43, POTEF, CNOT4, GOLGB1, SPC25, AP1S3, CNTN1, SCD, JAG1, MLEC, BRCA2, METAP2, RUFY1, TUBA1B, AGAP1, TOMM70, HERC2, PRG2, GNL3L, TBCA,
SPTBN1, TXNRD1, WWOX, TBC1D14, VIRMA, SCAPER, CD151, ZFHX3, MTHFD1, IP6K2, PDZD8, REV3L, ZFR, TUFM, FNBP1, TALDO1, STRN3, MPG, MYO5A, MUSK, TNRC6A, IRAK1, AHNAK2, COX6B1, TXN2,
ARHGAP35, NDUFB7, RAB33B, RAB5A, UBR5, DENND1A, HNRNPU, PSMA4, TLN1, IMMP2L, HOMER2, GNAI3, BAZ1B, SAE1, SLF2, KRT81, GPR75-ASB3, TPI1, MAML2, OTUB1, CREBBP, IDH1, CCT4, TOP1, MRPS34,
VRK1, MTDH, ANKRD11, BRD10, PTMA, ATP1A4, VPS72, CBX5, XIAP, CEP128, NAA50, EIF4G1, DSG2, ECPAS, AGMO, TAX1BP1, PKM, PLCB4, AP3M1, TSC2, YWHAB, SRGAP1, ASPM, STK32B, MLXIP,
KDELR1, VDAC2, FADS2, NEDD4L, CERS6, SERPINA2, KYNU, BAZ2A, ENO1, RPL37, DHDDS, OLA1, PDE4D, NDUFS4, ERC1, CHD7, SEPTIN7, ZBTB20, C5, NUP98, QSER1, IGFBP4, ELP4, EP300, TMPRSS4,
NR6A1, TSPAN4, ALDH2, PTPRS, EGFR, PCDHB16, IQGAP1, CMIP, ZNF592, PSMA1, UQCRC2, CAVIN1, CALM1, MAVS, ZNF431, CD63, STXBP4, VMP1, KIF4A, PTPRK, USP39, AKR1B10, GSPT1, SEL1L, THADA,
SFXN5, POLR2L, LMNA, KIF14, ASH1L, RC3H1, TGOLN2, COX8A, PROC, CLASP1, DEPDC5, SQSTM1, SDCCAG8, SMAD6, ARL15, PTGR1, FKBP11, FTH1, PLSCR4, ATP2B1, PRPF40A, KIF18B, DMAC2L, FRMD5, PLS3,
CNNM1, RAD51B, KRT8, ATP1B1, UBASH3B, KRT19, ALDH7A1, CPLX2, EPRS1, UBAP2L, ATP11C, CADM2, POGZ, CLSTN1, SETD5, NPLOC4, RPL19, CXXC1, ATP1B3, GPRIN3, FAM133B, UBL4A, ZKSCAN1, CTCF, UXS1
